# K562 IOX2 10NM 24H

Organism: Homo sapiens
Source: Enrichr library Sciplex Drug Perturbation Signatures 2025
Set type: genes differentially expressed after treatment with a drug or compound
Resource: https://jaspar.elixir.no/

Up-regulated or higher (498):
ABCC4, ABI1, ABO, ACACA, ACAD10, ACOD1, AFDN, AFG2A, AGAP3, AGTPBP1, AHI1, AIFM1, ALDH1A2, ANAPC10, ANKRD17, ANKRD26, ANKRD28, ANP32A, APOLD1, ARHGAP15, ARHGAP6, ARID2, ARL15, ARPC3, ASCC1,
ASCC3, ASPH, ASPM, ATF6, ATL2, ATP2B1, ATP2B4, ATRX, BACH2, BCL2L13, BCOR, BID, BIRC6, BMP2K, BPTF, BRI3BP, BRIP1, BTBD9, BUB3, C2CD3, CAMKMT, CAMTA1, CAP1, CASP2, CBX5,
CCDC18, CCDC57, CCDC91, CCT7, CD164, CD2AP, CD58, CDC123, CDC37, CDC42BPA, CDC42BPB, CDC45, CDKAL1, CDKL1, CEBPZOS, CENPE, CENPF, CEP250, CEP350, CEP55, CEP85, CHD4, CHD6, CHD7, CHST11,
CKB, CLASP2, CLCN3, CLIC1, CLIC4, CMC4, CMSS1, CNKSR3, CNOT4, COLGALT2, COX8A, CPEB1, CPEB4, CPED1, CPPED1, CPT1A, CTSB, CTSC, CUL1, CUX1, DBF4, DCAF7, DDX10, DDX17, DDX42,
DEGS1, DENND4A, DENND4C, DFFA, DGLUCY, DHX15, DIAPH1, DNAJC21, DOCK2, DOCK8, DOCK9, DPF3, DROSHA, DST, DYRK1A, E2F3, ECI1, EDARADD, EDRF1, EEF1A1, EEFSEC, EFHC1, EGF, EHMT1, EIF3A,
EIF4G3, ELF2, ELP4, EMSY, ENO1, EP300, ERCC6L2, ERI1, ERI2, ERMP1, ESYT1, ETV6, EVI5, EXOC4, EXOC6, EXTL2, FAM168A, FANCA, FANCC, FASTKD1, FBXL5, FBXO11, FCHSD2, FHIT, FKBP14,
FLNA, FLNC, FLOT1, FNDC3A, FRYL, FUS, GALK2, GAPDH, GAPVD1, GART, GATAD2B, GCC2, GDA, GIT2, GLG1, GNB1, GNGT1, GNPAT, GOPC, GPATCH11, GPATCH8, GPBP1, GPS2, GRAP2, GRSF1,
GSE1, GSTK1, GTF2H3, GTF2IRD1, H2AC6, HEMGN, HERC1, HMGA1, HMGCS1, HNRNPUL1, HOOK2, HS2ST1, HSDL2, HSP90AB1, HSP90B1, HSPD1, IARS1, IGF2BP1, INTS1, IP6K1, IQGAP2, ISOC2, ITGB1, ITPR1, JARID2,
JPT2, KAT6B, KATNAL1, KAZN, KCNQ5, KDM7A, KIAA0319L, KIF1B, KIF21A, KIF24, KIF4A, KIF5A, KLHL8, KREMEN1, LAMP1, LARP1, LARP4B, LCORL, LIN28B, LIN9, LMTK3, LNX1, LONP1, LSM7, LTO1,
LYPLA1, MAGI3, MAN1A1, MAN2A1, MAP3K5, MAP4K3, MAP4K4, MARCHF7, MARCHF8, MCU, MDC1, MEF2C, METTL16, MFGE8, MIPOL1, MKI67, MLEC, MLXIP, MND1, MOB3B, MOSMO, MPG, MRPL30, MSI2, MTIF2,
MYBBP1A, MYC, MYCBP2, NAA15, NACA, NADK, NAMPT, NBPF12, NCLN, NCOA1, NDUFAF2, NDUFAF6, NDUFB9, NDUFS1, NEK7, NETO2, NFE2, NPM1, NSD2, NSD3, NSMCE1, NUDC, NUP107, NUP160, NUP210,
OBSCN, OGDH, ORAI2, OXSR1, P2RY1, PABPC4, PAN3, PAPOLA, PCNT, PDCD6IP, PDE7A, PDE8A, PDLIM5, PDS5A, PEX26, PFN1, PGK1, PGLS, PHACTR2, PHIP, PHYKPL, PIP4K2A, PIP5K1A, PKD1, PKIB,
PKP4, PLAA, PLEC, PLOD3, POGZ, POLR3A, POU2F1, PPM1H, PPP2CB, PPP2R2A, PPP2R2D, PPP5C, PPP6R3, PRKAG1, PRKAR2A, PRKCB, PRKDC, PRMT3, PROC, PRRC2B, PTPN12, PTPN7, PTPRA, QARS1, QRICH1,
R3HDM1, RAB11FIP1, RAB1A, RAB2A, RAD21, RAD54L, RAD9A, RANBP2, RAP1B, RAPGEF2, RB1, RBBP6, RBM26, RBM6, RCOR1, RCSD1, REPS1, RERE, REXO1, RHCE, RICTOR, RIPOR3, RNF138, RPL30, RPL37A,
RPL38, RPL7L1, RPS10, RPS23, RPS6KA3, RSL1D1, RTTN, SAE1, SAMTOR, SAPCD2, SASH1, SBNO1, SCAF8, SCLT1, SCN9A, SDHB, SEC31A, SEC62, SELENOI, SERPINB1, SERPINB9, SERPINH1, SET, SFMBT2, SFTPA2,
SHLD2, SIMC1, SINHCAF, SIPA1L3, SLBP, SLC11A2, SLC25A13, SLC25A21, SLC25A37, SLC25A40, SLC25A5, SLC30A5, SLC7A1, SLCO2B1, SLX4IP, SMARCA4, SMARCAD1, SMG1, SMG6, SMURF2, SNRPA1, SNTA1, SNX29, SNX9, SON,
SP3, SPC24, SPC25, SPG11, SPPL2A, SPTA1, SPTAN1, SPTBN1, SQSTM1, SRRM1, SRRM2, SRSF11, SS18L1, SSR2, ST13, ST6GAL1, STARD3, STAU2, STEAP1B, STK38, STRBP, STRN, STT3B, SUCLG1, SYNGAP1,
TACC1, TAF1, TAGLN2, TANGO6, TANK, TAPT1, TBCK, TCF25, TENM1, THOC2, THRB, TJP1, TLK1, TMEM131, TMEM181, TMEM245, TMOD3, TOM1L2, TOP2A, TOP3A, TOP6BL, TOX4, TPI1, TPRN, TPX2,
TRAM1, TRIT1, TRPV2, TSEN2, TTL, TUBB, TUBGCP4, TULP4, TUT4, TXLNA, TXNIP, UBC, UBE2H, UBE4A, UBE4B, UBR5, UNC13D, UNK, UPF2, USO1, USP34, USP6NL, USP9X, VARS1, WDR41,
WDR43, WDR62, WNT5B, WWOX, XPO1, XPO7, XPOT, XRN2, YDJC, YTHDC1, YWHAZ, ZBTB7A, ZC3H13, ZC3H3, ZCCHC7, ZFPM1, ZFYVE28, ZNF367, ZNF83, ZNRF1, ZNRF3, ZSCAN5A, ZSWIM6

Down-regulated or lower (500):
AAK1, ABL1, ACAP2, ACBD3, ACO2, ACSM3, ACSS2, ADNP, AEBP2, AFF4, AGAP1, AGO1, AGPAT4, AGPAT5, AHDC1, AHNAK, AIG1, AK1, AKAP8L, ALKBH5, AMMECR1, ANKFY1, ANKRD11, ANO10, ANTXR2,
AOPEP, AP2B1, AP3B1, ARFGEF1, ARG2, ARHGAP11A, ARHGEF12, ARID4B, ARIH1, ARRB1, ASH1L, ASXL2, ATAD2, ATAD2B, ATM, ATP11C, ATP13A3, ATP2A2, ATP5MC3, ATP6V0A1, ATP6V0E1, ATP6V1E1, BAZ1A, BAZ1B, BCL6,
BDP1, BICD1, BRAF, BTAF1, CAB39, CABIN1, CASS4, CCNY, CCT3, CCT6A, CDC14A, CDK13, CDK5RAP2, CDR2, CDYL, CENPO, CENPP, CEP128, CEP170, CERT1, CHD1, CKAP5, CLASP1, CLEC16A, CLINT1,
CLTCL1, CMTM4, CNOT1, COA1, COASY, COG5, COMT, COPS6, CORO1B, COX7A2, CPSF6, CR1L, CRADD, CREB5, CRKL, CRTC3, CSNK1A1, CTNNBL1, CYBA, CYTH1, DAPK1, DBF4B, DBT, DCAF10, DCAF6,
DDHD2, DDOST, DDX50, DENND1A, DENR, DLG1, DMXL1, DNA2, DNAAF9, DNAJB6, DNAJC3, DPP8, EAPP, EGFL7, EIF2S2, ELOVL5, EP400, EPRS1, ERCC8, ESCO1, ESYT2, ETF1, EVL, EXOC1, EXOSC10,
EZR, FADS2, FAF1, FAM117A, FAM171A1, FANCD2, FBXL13, FBXL17, FBXO17, FBXW11, FCHO2, FDFT1, FDPS, FLNB, FLT1, FNIP2, FOXK1, FRS2, FTL, GALNT2, GALNT5, GBE1, GFPT1, GGA3, GLO1,
GLS2, GNAS, GNPDA1, GOLGA4, GPC5, GPN2, GPR75-ASB3, GRIPAP1, GSR, GTF3C2, HADHB, HBA1, HBG2, HCFC1, HDAC3, HDLBP, HECTD1, HIP1, HIPK3, HLCS, HMBOX1, HMGB1, HNRNPA2B1, HNRNPA3, HNRNPC,
HNRNPLL, HPCAL1, HPS5, HSP90AA1, HSPA5, HSPA9, IBTK, IGF2BP3, IGF2R, IKBKB, ILRUN, IMMP2L, INPP4A, INPP5B, ITFG1, JAK1, JPT1, KANSL1, KAT2B, KDM2A, KDM5B, KHSRP, KIDINS220, KIF18B, KLHDC10,
KLHL24, KMT2E, KTN1, LAMP2, LAPTM5, LARP4, LBR, LCOR, LDLR, LEPROT, LIN54, LRP12, LRPAP1, LUZP1, LYN, MAML2, MAN1A2, MAP2K4, MAP2K5, MAPK1IP1L, MARCHF3, MARCHF6, MASTL, MAU2, MBD5,
MBNL1, MBNL2, MBOAT7, MDN1, MECP2, MED15, MEIS2, METAP1, METTL8, MFN2, MICAL2, MICAL3, MICU2, MKLN1, MOB1B, MROH1, MRRF, MRTFB, MTCH2, MTCL1, MTFR1, MTHFD1L, MYO1D, MYO3B, MYO9B,
N4BP2L2, NAA25, NACC1, NAP1L4, NBAS, NCOA3, NDUFAB1, NEB, NEDD4, NEDD4L, NF1, NFAT5, NFATC2IP, NFX1, NGLY1, NIPBL, NLRP1, NPEPPS, NPLOC4, NPRL3, NR2C2, NSMCE2, NSUN4, NT5C3A, NUP153,
NUP205, OCIAD1, OSBPL8, OTUD4, PAAF1, PABPC1, PAFAH1B2, PAIP2, PARD3B, PARN, PARVB, PBRM1, PCM1, PCMTD1, PCNX4, PCSK7, PDE3B, PDIA4, PDIA6, PEAK1, PEX14, PHKB, PI4KA, PIGM, PIK3C3,
PIK3CB, PIP5K1B, PKM, PKN2, PLA2G12A, PLAGL1, PLD3, POLA1, POLR1B, PPARD, PPIA, PPIP5K2, PPM1G, PPP1R8, PPP2R3C, PPP2R5C, PPP4R3B, PPP6C, PPP6R2, PRDX5, PRKAA1, PRKCI, PRKCSH, PRKD2, PRKX,
PRR16, PRRC2A, PTGES2, PTK2B, PTMA, PTPRJ, PTRH2, PUS7, RAB6A, RAB7A, RAB8B, RABGAP1, RACK1, RAI1, RANBP9, RARS1, RASSF3, RBM39, RCC1L, RCC2, RCOR3, REV3L, RFC2, RHBDD2, RLF,
RNF111, RNF169, RNF216, ROCK1, RPL15, RPL19, RPL22, RPL37, RPL7A, RPLP0, RPLP1, RPN2, RPS4X, RPS5, RPS6, RPS6KC1, RTN3, SAMD4A, SCAI, SCAP, SCAPER, SCARB1, SCFD1, SEC24A, SEC24D,
SENP7, SEPTIN6, SETD2, SETD5, SETX, SGO2, SIL1, SLC12A2, SLC12A6, SLC23A1, SLC25A17, SLC25A33, SLC25A42, SLC2A3, SLC37A3, SLC39A9, SLC40A1, SLC6A8, SLC9A1, SLF2, SLTM, SMAD2, SMAP1, SMYD3, SND1,
SOS1, SOX6, SPATA17, SPRED1, SRBD1, SREBF2, SRGN, SSR1, ST3GAL3, STK40, SUCO, SUPT3H, SUSD1, SUZ12, TAC4, TAF15, TAOK1, TAOK3, TAPBP, TBC1D22A, TBCA, TBL1XR1, TCF3, TESK2, TET3,
TFCP2, TFR2, TFRC, TGFB1, TGOLN2, THRAP3, TIAM2, TIMM17A, TIMP1, TMEM120B, TMEM165, TMEM41B, TNIK, TNPO1, TNPO3, TOM1L1, TOP2B, TPST2, TRAP1, TRAPPC8, TRIM24, TRIM33, TRPC4AP, TRPM7, TSC22D2,
TSC22D4, TTC3, TUBD1, TXNRD2, TYK2, U2SURP, UBAC2, UBE2D2, UBE2D3, UBL4A, UBN1, UBN2, UBR1, UBR3, UBTF, UBXN2A, UCK2, UGDH, UIMC1, UQCRH, USP24, UTP4, VAPA, VTI1A, VWDE,
WTAP, XIAP, XPR1, XRCC2, XRCC5, XRRA1, YBX3, YWHAE, YWHAG, ZBTB35, ZBTB44, ZC3H4, ZDHHC14, ZEB2, ZFAND6, ZFPM2, ZKSCAN1, ZNF124, ZNF148, ZNF292, ZNF407, ZNF451, ZNF586, ZNF644, ZNF804A
